Organism: Homo sapiens
Source: Enrichr library LINCS L1000 Chem Pert
Set type: genes differentially expressed after treatment with a drug or compound
Resource: https://clue.io/

Up-regulated or higher (85):
- ABCA1 (ATP binding cassette subfamily A member 1)
- ADRA1A (adrenoceptor alpha 1A)
- ANKRD12 (ankyrin repeat domain 12)
- ANXA4 (annexin A4)
- APBB2 (amyloid beta precursor protein binding family B member 2)
- APEH (acylaminoacyl-peptide hydrolase)
- APOL1 (apolipoprotein L1)
- ARHGAP25 (Rho GTPase activating protein 25)
- ARID4A (AT-rich interaction domain 4A)
- ASRGL1 (asparaginase and isoaspartyl peptidase 1)
- ATN1 (atrophin 1)
- ATXN10 (ataxin 10)
- BAG4 (BAG cochaperone 4)
- BCR (BCR activator of RhoGEF and GTPase)
- BHLHE40 (basic helix-loop-helix family member e40)
- BIRC3 (baculoviral IAP repeat containing 3)
- BNC2 (basonuclin zinc finger protein 2)
- CALM1 (calmodulin 1)
- CAPG (capping actin protein, gelsolin like)
- CAT (catalase)
- CAV1 (caveolin 1)
- CCDC22 (CCC complex scaffolding subunit CCDC22)
- CCKAR (cholecystokinin A receptor)
- CCL25 (C-C motif chemokine ligand 25)
- CD44 (CD44 molecule (IN blood group))
- CD81 (CD81 molecule)
- CDHR1 (cadherin related family member 1)
- CLN3 (CLN3 lysosomal/endosomal transmembrane protein, battenin)
- CRBN (cereblon)
- CRYGB (crystallin gamma B)
- CRYGC (crystallin gamma C)
- CTRB2 (chymotrypsinogen B2)
- DAZAP2 (DAZ associated protein 2)
- DBH (dopamine beta-hydroxylase)
- DPYSL4 (dihydropyrimidinase like 4)
- DTL (denticleless E3 ubiquitin protein ligase adapter)
- ECD (ecdysoneless cell cycle regulator)
- ELAVL1 (ELAV like RNA binding protein 1)
- ENDOU (endonuclease, poly(U) specific)
- EP300 (EP300 lysine acetyltransferase)
- EPHA3 (EPH receptor A3)
- ERLIN1 (ER lipid raft associated 1)
- FBXO9 (F-box protein 9)
- FDFT1 (farnesyl-diphosphate farnesyltransferase 1)
- FZD8 (frizzled class receptor 8)
- GPC1 (glypican 1)
- GRID2 (glutamate ionotropic receptor delta type subunit 2)
- GRIK5 (glutamate ionotropic receptor kainate type subunit 5)
- H4C5 (H4 clustered histone 5)
- HAX1 (HCLS1 associated protein X-1)
- HBB (hemoglobin subunit beta)
- HLA-DRB4 (major histocompatibility complex, class II, DR beta 4)
- HOXA10 (homeobox A10)
- HSD17B11 (hydroxysteroid 17-beta dehydrogenase 11)
- HUS1 (HUS1 checkpoint clamp component)
- IL16 (interleukin 16)
- KAZN (kazrin, periplakin interacting protein)
- KCNJ12 (potassium inwardly rectifying channel subfamily J member 12)
- KRT5 (keratin 5)
- L1CAM (L1 cell adhesion molecule)
- LOC100507009
- LOX (lysyl oxidase)
- MAIP1 (matrix AAA peptidase interacting protein 1)
- MAP2K2 (mitogen-activated protein kinase kinase 2)
- MEIS3P1 (Meis homeobox 3 pseudogene 1)
- MRPL19 (mitochondrial ribosomal protein L19)
- MT1G (metallothionein 1G)
- MYOZ2 (myozenin 2)
- NABP1 (nucleic acid binding protein 1)
- NBR1 (NBR1 autophagy cargo receptor)
- NCR3 (natural cytotoxicity triggering receptor 3)
- NPR2 (natriuretic peptide receptor 2)
- NR0B1 (nuclear receptor subfamily 0 group B member 1)
- NR0B2 (nuclear receptor subfamily 0 group B member 2)
- OR10J1 (olfactory receptor family 10 subfamily J member 1)
- PLXDC1 (plexin domain containing 1)
- PPP1CC (protein phosphatase 1 catalytic subunit gamma)
- PROM1 (prominin 1)
- PTK2B (protein tyrosine kinase 2 beta)
- RPIA (ribose 5-phosphate isomerase A)
- SYNGR3 (synaptogyrin 3)
- TBC1D1 (TBC1 domain family member 1)
- TIMP2 (TIMP metallopeptidase inhibitor 2)
- ULK2 (unc-51 like autophagy activating kinase 2)
- URI1 (URI1 prefoldin like chaperone)

Down-regulated or lower (70):
POP4, EVA1B, CALM3, CTSD, DYNLL1, SUGCT, RETREG2, ATP2A3, IPO13, CD80, HFE, TGFBR2, FANCE, OXCT1, EFCAB14, FRMD4B, ANKRD49, REEP4, GLOD4, CTNNA1, FLAD1, ARPC3, AHCYL2, IMPDH1, CHD3,
GNB5, DICER1, AGK, ARHGAP35, FIS1, WHRN, WIPF2, CASP10, FZR1, C6orf47, CENPC, LINC03124, ST3GAL5, ACKR4, ASMT, CHRDL1, TARBP1, FGFR3, HK2, CPSF7, EDA, HEXA, CALD1, FGFR1, CLCN7,
MAPK9, HOXD10, DCPH1, CTTN, CRYAB, GPR161, DAG1, NALF2, ALDOC, CBLB, CLEC4A, LINC01565, ALG8, RREB1, ATP9A, KIFBP, FAM120A, FEN1, EML3, CD3G

Gene list: CPD003 MCF7 24H-azacytidine-5-10.0
